Organism: Homo sapiens
Source: Harmonizome dataset CM4AI KOLF21J CRISPRi Gene Perturbation Atlas
Set type: gene perturbation
Association: gene-gene perturbation associations by differential expression of gene A following perturbation of gene B
Measurement: gene expression by RNA-seq

Increased expression (276):
WEE2, HORMAD1, NCF1, RIMBP2, ADTRP, GJB5, GJB3, KCNJ9, PAX3, ADAM33, OLIG3, ASB12, TNFSF10, PCDHB9, GFRA3, CX3CL1, PIGZ, SRL, LYRM2, CFHR3, GPR75, ZNF285, ENPP6, SLC5A8, VTN,
PI15, NPPC, BSND, KCNRG, THRSP, TMC8, OIT3, ITIH2, ZNF804B, KIAA1755, FGF7, SOST, CD3E, OR6B1, SPINT4, NLRP5, GALNT5, LGALS4, PRDM12, SLC37A2, HAS1, HCST, ZSCAN22, LCN15, ARRDC2,
KCNE1, CD68, S100A9, PNOC, NPIPA7, SPINK14, TREML2, C17orf78, P2RY2, CIMIP1, GGTA1, SEPTIN14, PTH1R, BGN, ZNF726, SAPCD1, RHCG, DUSP9, ANO3, OR9H1, REP15, ABO, HTD2, SMIM41, CPHXL2,
PRR20G, C17orf113, OOSP4B, H4C12, H4C14, ACP4, GARIN1A, DYNLT4, PHETA2, RTL5, MSANTD5, SMIM38, ABCA9, SLC22A8, MYH15, POLR2D, PTP4A1, PSAPL1, SCN10A, AXDND1, CCDC17, CFAP99, SLFN12, GPR160, OR2A7,
FPR3, CFAP45, C1QTNF8, EXOC3L4, CSAG1, MROH5, DLK1, PXDC1, BEST3, TAS1R1, IL1R2, VCX3B, C7orf57, TSPO2, MS4A13, ZFP3, ACR, IGFBP7, SLC7A9, SLC6A13, PAGE4, MAMLD1, PEBP4, RASGRP3, DHH,
ZCCHC12, DENND1B, FBXO47, PCDHA11, VWA3A, MAP3K19, CNTF, ZNF541, CST4, CST1, EBLN1, TNN, KLHL1, CTAGE9, ANKRD65, DGCR6, LCN2, CDCA8, CHRNA4, FLRT3, OR13G1, LGALS14, SLC25A31, NAT2, SERPINB4,
CPN1, CPN2, ADAM12, SFTA2, GOLGA8R, MOS, RGS8, ZC3H11D, KCNV1, SLC4A1, ZC3H12D, CRHBP, PRSS38, GPR61, GPR62, CPXM2, SLC38A3, AKR7A3, NLRP14, GAB4, KCNK7, FCN1, PRSS51, SLFN12L, TTC36,
ADRA1A, C5AR1, TEX38, SLC34A3, IL10RA, STMND1, FAM25G, BIN2, GALNT15, LAMP5, PLA2G4E, TGM5, CD86, ADGRF4, TRIM29, LRRC46, GH2, AHSG, FGF18, NPAT, LRRC32, GREM1, P2RX7, SLX1B, PPP1R3D,
RIN1, LOC730098, LYG1, CRISPLD2, NCAPD3, ADAT1, PRRT1B, DYDC1, KRT86, AP3S1, NPY1R, TMEM183A, TLE4, ERO1B, NUMBL, DRC9, OGT, ERICH6B, RAI14, SATB1, TUBA4A, MCCC2, CENPC, LRCH3, TIFA,
IP6K1, NHLRC3, VPS25, MXD3, KLRG1, POLL, H4C2, CD48, ABCC6, ANTXR2, MTHFSD, ZNF260, SLC16A5, GRTP1, SIRAL1, POU3F1, PDGFRL, ENPP4, DCDC2C, RDM1, XAB2, KIF5A, DCTN5, SON, TENM2,
DYNC1I1, ZBED8, AMDHD2, HRH2, PILRB, DCBLD2, NUP42, SYT6, RHOU, IL18BP, NEK3, CNTNAP1, ZDHHC19, TFCP2L1, DNAJC10, IVD, PHLDA3, PAQR3, VAMP4, ACYP2, MAP3K20, HDGF, DDX51, ALKBH6, TLL1,
BBS9

Decreased expression (126):
- CYGB (cytoglobin)
- SLC11A1 (solute carrier family 11 member 1)
- ZNF615 (zinc finger protein 615)
- HSP90AB1 (heat shock protein 90 alpha family class B member 1)
- LAMTOR4 (late endosomal/lysosomal adaptor, MAPK and MTOR activator 4)
- MMP26 (matrix metallopeptidase 26)
- C1QTNF2 (C1q and TNF related 2)
- TM6SF2 (transmembrane 6 superfamily member 2)
- PNMT (phenylethanolamine N-methyltransferase)
- FSTL5 (follistatin like 5)
- RASEF (RAS and EF-hand domain containing)
- BICC1 (BicC family RNA binding protein 1)
- FBN3 (fibrillin 3)
- MYORG (myogenesis regulating glycosidase)
- SAXO4 (stabilizer of axonemal microtubules 4)
- OR52A1 (olfactory receptor family 52 subfamily A member 1)
- OTOGL (otogelin like)
- NTSR1 (neurotensin receptor 1)
- SPAG4 (sperm associated antigen 4)
- CFAP100 (cilia and flagella associated protein 100)
- IFT70A (intraflagellar transport 70A)
- KLHL31 (kelch like family member 31)
- FAM240C (family with sequence similarity 240 member C)
- CCDC170 (coiled-coil domain containing 170)
- BAIAP3 (BAI1 associated protein 3)
- IKZF3 (IKAROS family zinc finger 3)
- WNT11 (Wnt family member 11)
- CD226 (CD226 molecule)
- TNFSF4 (TNF superfamily member 4)
- IL4I1 (interleukin 4 induced 1)
- TMEM150B (transmembrane protein 150B)
- ZFP92 (ZFP92 zinc finger protein)
- IRGM (immunity related GTPase M)
- SPOCD1 (SPOC domain containing 1)
- CD160 (CD160 molecule)
- ZBED6 (zinc finger BED-type containing 6)
- IZUMO4 (IZUMO family member 4)
- C11orf96 (chromosome 11 open reading frame 96)
- GNGT2 (G protein subunit gamma transducin 2)
- PLK5 (polo like kinase 5 (inactive))
- PARVG (parvin gamma)
- H4C1 (H4 clustered histone 1)
- DUSP26 (dual specificity phosphatase 26)
- GNMT (glycine N-methyltransferase)
- HNF1B (HNF1 homeobox B)
- LNPEP (leucyl and cystinyl aminopeptidase)
- TMPRSS2 (transmembrane serine protease 2)
- PHEX (phosphate regulating endopeptidase X-linked)
- DCLK2 (doublecortin like kinase 2)
- SCARA3 (scavenger receptor class A member 3)
- CALCOCO1 (calcium binding and coiled-coil domain 1)
- HSP90AA1 (heat shock protein 90 alpha family class A member 1)
- NR2C1 (nuclear receptor subfamily 2 group C member 1)
- MAP3K1 (mitogen-activated protein kinase kinase kinase 1)
- UPF3A (UPF3A regulator of nonsense mediated mRNA decay)
- SLC7A5 (solute carrier family 7 member 5)
- CLNS1A (chloride nucleotide-sensitive channel 1A)
- ARL6IP5 (ARF like GTPase 6 interacting protein 5)
- BICD1 (BICD cargo adaptor 1)
- EFR3A (EFR3 homolog A)
- SPAG17 (sperm associated antigen 17)
- ZNF395 (zinc finger protein 395)
- ARHGAP10 (Rho GTPase activating protein 10)
- CALB2 (calbindin 2)
- ATP8B3 (ATPase phospholipid transporting 8B3)
- KLK8 (kallikrein related peptidase 8)
- DNAI1 (dynein axonemal intermediate chain 1)
- SEC23IP (SEC23 interacting protein)
- CNBD1 (cyclic nucleotide binding domain containing 1)
- TUBGCP4 (tubulin gamma complex component 4)
- PBXIP1 (PBX homeobox interacting protein 1)
- CCT8 (chaperonin containing TCP1 subunit 8)
- ZDHHC22 (zDHHC palmitoyltransferase 22)
- LRRFIP1 (LRR binding FLII interacting protein 1)
- ZNF431 (zinc finger protein 431)
- TMEM234 (transmembrane protein 234)
- KAT2B (lysine acetyltransferase 2B)
- MPDU1 (mannose-P-dolichol utilization defect 1)
- GOLGA7 (golgin A7)
- ADAMTSL3 (ADAMTS like 3)
- FLT1 (fms related receptor tyrosine kinase 1)
- CSRP2 (cysteine and glycine rich protein 2)
- GLRX2 (glutaredoxin 2)
- LRRC59 (leucine rich repeat containing 59)
- GLA (galactosidase alpha)
- ZNF202 (zinc finger protein 202)
- RBM4 (RNA binding motif protein 4)
- TBK1 (TANK binding kinase 1)
- H2AC25 (H2A clustered histone 25)
- DHDDS (dehydrodolichyl diphosphate synthase subunit)
- SZRD1 (SUZ RNA binding domain containing 1)
- DNAJA1 (DnaJ heat shock protein family (Hsp40) member A1)
- FKBP4 (FKBP prolyl isomerase 4)
- GRK6 (G protein-coupled receptor kinase 6)
- ABCC8 (ATP binding cassette subfamily C member 8)
- TYW3 (tRNA-yW synthesizing protein 3 homolog)
- ZFP36L1 (ZFP36 like 1 zinc finger CCCH-type)
- TNFRSF8 (TNF receptor superfamily member 8)
- ZHX2 (zinc fingers and homeoboxes 2)
- CBY3 (chibby family member 3)
- CYFIP2 (cytoplasmic FMR1 interacting protein 2)
- ASS1 (argininosuccinate synthase 1)
- GLDN (gliomedin)
- TANGO6 (transport and golgi organization 6 homolog)
- PLPP7 (phospholipid phosphatase 7 (inactive))
- STX19 (syntaxin 19)
- ANK2 (ankyrin 2)
- NDUFS4 (NADH:ubiquinone oxidoreductase subunit S4)
- ADCY5 (adenylate cyclase 5)
- NFKB1 (nuclear factor kappa B subunit 1)
- CDK5RAP3 (CDK5 regulatory subunit associated protein 3)
- RAP1GAP2 (RAP1 GTPase activating protein 2)
- RAD50 (RAD50 double strand break repair protein)
- SLC4A10 (solute carrier family 4 member 10)
- COMMD10 (COMM domain containing 10)
- DHCR24 (24-dehydrocholesterol reductase)
- FBLL1 (fibrillarin like rRNA 2'-O-methyltransferase 1)
- ICA1 (islet cell autoantigen 1)
- HSPE1 (heat shock protein family E (Hsp10) member 1)
- CACUL1 (CDK2 associated cullin domain 1)
- TOMM40 (translocase of outer mitochondrial membrane 40)
- LCA5 (lebercilin LCA5)
- CNTN4 (contactin 4)
- ADISSP (adipose secreted signaling protein)
- RYK (receptor like tyrosine kinase)
- ARID1B (AT-rich interaction domain 1B)

Gene set: HSF1
heat shock transcription factor 1. The product of this gene is a heat-shock transcription factor. Transcription of heat-shock genes is rapidly induced after temperature stress. Hsp90, by itself and/or associated with multichaperone complexes, is a major repressor of this gene. [provided by RefSeq, Jul 2008] (NCBI Entrez Gene Database, 3297)
